Set: CRCGN008_HEPG2_24H:G18
Species: Homo sapiens
Database: Harmonizome dataset Carcinogenome Chemical Perturbation Carcinogenicity Signatures
Description: withaferin-a 0.62 um perturbation at 24 h in HEPG2 (Carcinogenome)
Set type: small molecule perturbation
Association: gene-small molecule perturbation associations by differential expression of gene following small molecule perturbation
Measurement: gene expression by L1000 assay

Increased expression (54):
PHKA1, SQOR, TXNRD1, AMDHD2, HERC6, RRS1, HLA-DMA, TIMP2, ABCC5, INTS3, UGDH, MYLK, CDCA4, ABHD4, GPER1, PARP2, HSPA1A, ABCB6, CYCS, TXNL4B, PACSIN3, EVL, H2BC12, SQSTM1, IFNAR1,
LYPLA1-TCEA1, TMEM109, TBPL1, PAF1, ANO1, TATDN2, ZMPSTE24, RASAL2, CTNNAL1, BAD, OAS2, QTRT1, HSPH1, HMOX1, TMEM50A, FOSL1, NOP14, MAPKAPK5, ALAS1, DHX29, SAFB, PSMA1, LUC7L, PPARG, BARX1,
NUP98, PLSCR3, SPDL1, MYBL1

Decreased expression (57):
- PCNA (proliferating cell nuclear antigen)
- CCNB2 (cyclin B2)
- C5 (complement C5)
- NT5DC2 (5'-nucleotidase domain containing 2)
- DDX3Y (DEAD-box helicase 3 Y-linked)
- CNDP2 (carnosine dipeptidase 2)
- LDHD (lactate dehydrogenase D)
- TLCD3A (TLC domain containing 3A)
- ISOC1 (isochorismatase domain containing 1)
- VAT1 (vesicle amine transport 1)
- IARS2 (isoleucyl-tRNA synthetase 2, mitochondrial)
- FIS1 (fission, mitochondrial 1)
- FGFR4 (fibroblast growth factor receptor 4)
- DHRS7 (dehydrogenase/reductase 7)
- FASTKD5 (FASTK mitochondrial RNA regulator 5)
- SACM1L (SAC1 like phosphatidylinositide phosphatase)
- PRPF4 (pre-mRNA splicing tri-snRNP complex factor PRPF4)
- DCK (deoxycytidine kinase)
- CCNB1 (cyclin B1)
- ERO1A (endoplasmic reticulum oxidoreductase 1 alpha)
- OXA1L (OXA1L mitochondrial inner membrane insertase)
- FBXO7 (F-box protein 7)
- CRK (CRK proto-oncogene, adaptor protein)
- CASP7 (caspase 7)
- COG2 (component of oligomeric golgi complex 2)
- CTNND1 (catenin delta 1)
- HERPUD1 (homocysteine inducible ER protein with ubiquitin like domain 1)
- NLRP4 (NLR family pyrin domain containing 4)
- DIXDC1 (DIX domain containing 1)
- ERBB2 (erb-b2 receptor tyrosine kinase 2)
- TMEM165 (transmembrane protein 165)
- GFPT1 (glutamine--fructose-6-phosphate transaminase 1)
- PLS1 (plastin 1)
- H2AZ1 (H2A.Z variant histone 1)
- C1GALT1C1 (C1GALT1 specific chaperone 1)
- PCCB (propionyl-CoA carboxylase subunit beta)
- RPL10A (ribosomal protein L10a)
- AZGP1 (alpha-2-glycoprotein 1, zinc-binding)
- PEX11B (peroxisomal biogenesis factor 11 beta)
- TMEM184C (transmembrane protein 184C)
- B4GAT1 (beta-1,4-glucuronyltransferase 1)
- ACP3 (acid phosphatase 3)
- NSFL1C (NSFL1 cofactor)
- MSRA (methionine sulfoxide reductase A)
- FBXL12 (F-box and leucine rich repeat protein 12)
- TFB1M (transcription factor B1, mitochondrial)
- CATSPER2 (cation channel sperm associated 2)
- DDRGK1 (DDRGK domain containing 1)
- FTSJ3 (FtsJ RNA 2'-O-methyltransferase 3)
- TCIM (transcriptional and immune response regulator)
- MIS18BP1 (MIS18 binding protein 1)
- GDF15 (growth differentiation factor 15)
- SLC15A2 (solute carrier family 15 member 2)
- TMED10 (transmembrane p24 trafficking protein 10)
- ADIRF (adipogenesis regulatory factor)
- SHPK (sedoheptulokinase)
- POM121 (POM121 transmembrane nucleoporin)
